Organism: Homo sapiens
Source: Enrichr library HDSigDB Human 2021
Set type: gene signatures collected for Huntington's disease research
Resource: https://www.hdinhd.org/

Genes (533):
ABAT, ABCA3, ABCC5, ABCC6, ABCC8, ACSF2, ACSL5, ACVRL1, ADAMTS1, ADAMTS7, ADGRG1, ADM, ADSS1, AFG2A, AHNAK2, ALDH5A1, AMN1, AMY1A, AMY1B, AMY1C, AMY2A, AMY2B, ANGPTL4, ANK2, ANTXR1,
ANXA2, ANXA2P2, AOC2, APLP1, APOBEC3B, APOBEC3D, APOBEC3F, APOBEC3G, APOBEC3H, ARHGAP25, ARHGAP40, ARHGEF17, ARL3, ARL4A, AS3MT, ASGR1, ASIC4, ATP12A, ATP1B2, ATP6V1C1, ATP8B3, BAIAP2, BCAN, BCL6, BEND6,
BGN, BID, BMP4, BMX, BRI3BP, BTG2, C1QL1, C5, CACNA2D1, CACNB2, CBLN4, CCDC146, CCDC191, CCN1, CCN2, CDA, CDC42EP5, CDK18, CDKN1A, CEACAM1, CEACAM5, CEACAM6, CEACAM7, CELF5, CEP112,
CEP126, CERCAM, CFAP36, CHCHD2, CHCHD2P9, CHN2, CIDEB, CIMAP1D, CLIC6, CLPSL2, CNGA1, CNN1, CNNM4, CNOT7, CNTNAP1, COL24A1, CPLX4, CREB5, CREBRF, CRYBB2, CTBS, CTCFL, CTRL, CTSF, CTSG,
CTSH, CUL7, CYCS, CYP11A1, CYP26A1, CYP2E1, CYP2F1, CYP2F2P, CYSRT1, DACT3, DDI2, DEGS1, DENND4A, DGKA, DHRS2, DHTKD1, DIP2A, DNAAF9, DNAJC12, DRAXIN, DROSHA, DYNLRB1, DYTN, ECM1, EFEMP1,
EFHD1, EFNA1, EIF2AK1, ELK4, EMC1, EML1, ENPP2, ERBB2, ERBB3, ERCC1, ESRRG, EYA4, EZH2, FAM107A, FAM229B, FARP2, FBXW12, FBXW8, FGFR3, FHIP2B, FMO4, FOLH1, FOLH1B, FOLR1, FOSB,
FOXC2, FRAT2, FREM2, FSD2, GARNL3, GDF15, GLIPR1, GNG7, GOLGA1, GRM8, GRWD1, GTF3C4, GUCA1B, H2AC4, H2AC8, H2AJ, HBQ1, HCK, HDAC11, HDAC7, HDLBP, HESX1, HHLA1, HMOX1, HRC,
HS1BP3, HSPA12A, HUS1B, ID1, IFNA1, IFNA10, IFNA13, IFNA14, IFNA16, IFNA17, IFNA2, IFNA21, IFNA4, IFNA5, IFNA6, IFNA7, IFNA8, IFRD1, IFTAP, IGIP, IL10RB, IL11RA, IL17C, IL21R, IL33R,
INF2, ING3, INSL3, IP6K3, KANK4, KATNAL2, KBTBD3, KCNIP1, KCNJ2, KCNN2, KIR2DL1, KIR2DL2, KIR2DL3, KIR2DL4, KIR2DL5A, KIR2DL5B, KIR2DP1, KIR2DS1, KIR2DS2, KIR2DS3, KIR2DS4, KIR2DS5, KIR3DL1, KIR3DL2, KIR3DL3,
KIR3DP1, KIR3DS1, KLF9, KLHL29, KLK10, KRCC1, KTN1, L3HYPDH, LANCL2, LEFTY1, LEMD1, LEPR, LINGO2, LINS1, LOXL4, LPIN1, LRRC3, LRRCC1, LRRTM4, LTB, LY6E, MACROD1, MACROH2A2, MANF, MAOB,
MAP1B, MAP3K20, MAPK4, MAT2A, MBD3L2, MBD3L2B, MBD3L3, MBD3L4, MBD3L5, MCAT, MEDAG, MEIOB, MFNG, MGARP, MGAT4A, MGAT4C, MICA, MICB, MIR218-2, MLKL, MMP11, MOGAT1, MRNIP, MSH5, MST1,
MST1L, MTUS1, MVD, MVP, NAGPA, NCBP2AS2, NCCRP1, NCDN, NDNF, NECTIN3, NFATC1, NFKB2, NGEF, NHLH2, NIN, NLGN4X, NLGN4Y, NMNAT3, NOD1, NOP16, NPTX1, NTF4, NUDT18, NUDT6, NUDT7,
OBSL1, ODAD3, OGFOD1, OPHN1, OPN3, OSCAR, PABIR1, PABPC1L2B, PAFAH1B2, PAMR1, PAQR6, PARP8, PATJ, PCDH7, PCDHB11, PCDHB12, PCDHGB5, PCED1A, PCSK5, PDSS1, PHLDA1, PHYH, PICALM, PIGW, PIP5KL1,
PITPNC1, PKD1L2, PKDCC, PKIB, PLAAT3, PMM1, POLD4, POLR2L, POLR3GL, PPAN, PPAN-P2RY11, PPIL6, PPP1R3F, PPP1R8, PPP2R2B, PPP2R5C, PPRC1, PRELID2, PRICKLE3, PRKAR1A, PRKCH, PRND, PRTN3, PSG1, PSG3,
PSG4, PSG6, PSG7, PSG8, PSG9, PTBP2, PTGDS, PTGR1, PTH2, PTP4A1, PTPN3, PTPN5, PTPRE, RAB26, RAB37, RAC2, RADIL, RANBP6, RBBP6, RBKS, RBM14, RBM14-RBM4, RBM4, RCCD1, RDH16,
RDM1, REEP6, RFX2, RHOBTB3, RIPPLY3, RLN1, RLN2, RNASE4, RPRM, RRM2, RSU1, SAFB2, SCARA3, SDHAF4, SELENOP, SEMA4G, SERPINE1, SH3RF3, SHD, SIL1, SLC12A5, SLC13A3, SLC16A3, SLC25A35, SLC27A1,
SLC30A6, SLC48A1, SLC67A1, SLC7A5, SLC9B2, SLCO2A1, SLITRK2, SLTM, SLX1A, SLX1B, SMAD6, SMIM10L1, SMIM19, SNHG7, SNORC, SNORD35B, SNTB1, SOCS4, SOCS7, SORBS2, SPAG1, SPATA7, SPINK1, SPINK2, SPMIP8,
SRSF1, SRSF10, SSPN, STMN4, STRN, SULF1, SULT2B1, SYCE2, SYNGAP1, SYNPR, SYTL1, TAGLN, TBC1D8, TCIRG1, TCTA, TDRD5, TENT5A, TEPSIN, TESK2, TEX11, TEX14, TFDP2, THBS1, THEM6, TM6SF2,
TMCC2, TMEM170B, TMEM175, TMEM185B, TMEM201, TMEM266, TMEM42, TMEM68, TMEM8B, TMTC3, TNIK, TNNI3, TOE1, TRAPPC6A, TRMT61A, TRMU, TSPYL5, TTC32, TTLL1, TYSND1, UCKL1, UGT3A1, UGT3A2, UNC5A, UNC93A,
UPK1A, UPK3B, USP32, USP6, UTP14A, UTP14C, VDR, VEPH1, VPS37B, WAS, WDR1, WFDC21P, WIPF1, YPEL1, ZBTB2, ZBTB20, ZCCHC12, ZCCHC18, ZDHHC1, ZDHHC11, ZDHHC11B, ZFP2, ZFP36L2, ZFR2, ZNF107,
ZNF117, ZNF124, ZNF136, ZNF202, ZNF208, ZNF22, ZNF239, ZNF25, ZNF286A, ZNF286B, ZNF418, ZNF483, ZNF490, ZNF595, ZNF597, ZNF670, ZNF688, ZNF708, ZNF716, ZNF718, ZNF726, ZNF728, ZNF729, ZNF732, ZNF880,
ZNF90, ZNF91, ZNF99, ZNHIT2, ZSCAN5A, ZSCAN5B, ZSCAN5C, ZSCAN5DP

Gene set: Differentially Expressed Genes In Corrected iPSCs Vs HD iPSCs GSE93767
Study: GSE93767
